# STAT1 (DataSet_01_83)

Organism: Homo sapiens
Source: KnockTF
Method: differential expression after knockdown or knockout of a transcription factor or cofactor; direction is not given

Most changed genes, in the source's order (500):
TAC1, INHBE, GDF15, UTS2, S100P, DDIT3, CNTN4, ALDH1L2, ASS1, AREG, MMP1, TRIB3, TSLP, CTH, TXNIP, CXCL3, NUPR1, ECM2, EGR1, ATF3, PCK2, CCNA1, UPP1, SESN2, SLC22A15,
NIBAN1, SYT1, CAMTA2, LIF, PSPH, STAT1, TUBE1, JAG1, SGCG, ARRDC4, CHAC1, CCPG1, PPP1R15A, CLDN1, MID1IP1, LCN2, GBA3, SCG5, MEGF10, SLC3A2, IFRD1, ARHGEF2, BEX2, GFPT1, VEGFA,
IL7R, S100A1, CBS, PMAIP1, CEBPG, IL1A, MIX23, CXCL2, SARS1, SERPIND1, GEM, TMEM154, MMP10, CHRNA9, BMP2, DKK1, AKNA, FAM13B, COL6A2, RBCK1, DDIT4, KRT81, ZNF702P, VGF, VLDLR,
CEBPB, NEFL, GRB10, CDCP1, PLTP, KLF4, NFIL3, MAP1B, XAB2, MRPL2, TXK, CCN3, PYCR1, ZFP42, NEK3, A2M, GADD45A, LOC400655, INHBA, SYTL2, IL12A, CYB5R2, BIRC3, ID2, IL24,
KLF5, IL20RB, COL6A3, PLCB4, CA9, SERPINE1, ARRDC3, SLC31A1, TPK1, CDC42EP5, PCGF1, SLC7A5, ANKFN1, SPRR2B, ERN1, ADGRB2, HMGA1, SAT1, PCYOX1, FUT1, FOXF1, SQOR, ZNF528, SLC43A1, OPHN1,
PALM2AKAP2, GINS4, BAX, LAMP3, ATP10D, DUSP5, PTPRH, IFIT3, PTPRO, ABCG2, FOXD3, CPA4, ARC, REEP1, WARS1, PLK2, FAM184B, EGR3, PDGFA, SCAMP4, EEF1A2, TMPRSS15, AARS1, GARS1, GABRG1,
SLC7A11, MMP8, SEMA3C, BHLHE40, JOSD2, MAZ, NRSN2, ST8SIA4, IFITM1, GRINA, TMEM268, ATP6V0A4, MAMLD1, EPHB1, TMEM158, KCNG1, JDP2, LOC646903, C19orf33, LOC100507217, PAG1, LARP6, DNAH14, CDK18, CD1D,
FAM133A, YWHAE, CARM1, SLC2A3, SRSF6, SOD2, ZNF580, R3HDML, PKN1, ALDOC, HSPB8, IL18, TGFB1, SPTBN2, CNOT3, CCNB1IP1, ZNRF3, ABCC2, GRPEL2, KCNG2, PHLDA3, IFIT1, KCNJ2, RNF19B, ESM1,
TP53, GASK1B, TNFRSF1B, KCNT2, RBM47, EIF4EBP1, MTA1, ODAD4, PPM1H, ETFRF1, SMARCB1, PHGDH, TK2, PRKAB2, MACROD1, UBE2QL1, C1GALT1, PYGB, HLA-DMA, TGIF1, SLC22A4, SMAP1, RPS6KA2, CEP70, MAP1S,
SMOX, NFIX, RHBDD1, YARS1, PPDPF, SYT11, SMAD7, U2AF1L4, GPT2, DUSP6, KIAA0040, RTN2, PELI1, MTHFD2, BNC2, ID4, SELENON, SPAG4, SYT14, SCT, PTPDC1, NR4A1, EML1, SNX8, KDM1B,
MIP, NKTR, CALM1, NMU, QKI, ATG12, PDLIM7, HIRA, GTF2F2, SAMHD1, SLC1A5, FOSL1, LEMD1, PLXNB3, TM2D2, FAM241A, PCDH7, POC1B, ABHD14B, ZNF513, TAF1D, SNAPC1, SRD5A1, PNKP, TMC7,
TMOD2, TENT5A, TFPI2, TRMT11, DAB2, PDP1, BST1, DLEU2, RNF6, SLC44A2, DRAM2, GLA, NHS, COL12A1, ANKRD45, MKNK2, NLGN1, ROPN1, CYP46A1, BST2, CEP78, MCTP1, PRPH, CEACAM1, MAP2K2,
KRT16, PLD3, CDKN1A, IFNAR1, ASB9, TLCD4, FLJ12825, JUNB, HERPUD1, SNX16, MNS1, EPHX1, FAM78B, LINGO2, PLAGL1, NCAM2, APOD, ZYX, IFIT2, SGO1, ANKRD13B, ZC3H12D, BLTP3A, DCTPP1, PTOV1,
TMEM47, INAFM1, CCNE2, TOX2, H3-3A, DNAH3, CFB, BTG1, RCAN1, BARX1, ADM, IFT70B, IER2, NCALD, DLX2, SLC7A2, IGFBP5, CRNDE, MLXIPL, RPL39L, PRSS23, CDK6, BCAT1, SF3A2, LRP5,
INSIG1, LONP1, DNAJC17, TMEM187, CD55, H1-0, GOLGA7B, TGFBR3, RYR1, NFKB2, GPR31, FAHD1, WASF3, RHOF, CTBS, IGDCC4, SNHG32, ATP6V0E1, IMP3, ITGA3, TFRC, PGBD1, MICA, ZCCHC7, LENG8,
IGSF8, TMEM131L, MID1, CLCF1, SLFN5, RBMXL1, CDC42EP1, MFSD1, KRT15, TPRA1, SLC20A1, STRADB, PCDH9, SH3BGR, MORN4, TMEM14A, LRRC10B, SH2D2A, TOM1L1, TMEM200A, SLIT2, REV3L, NXF1, JAKMIP2, IL11,
RHOJ, PHLPP2, NIT1, ISYNA1, QSER1, NUDT7, TPRG1L, PTHLH, PSAT1, KHDC1L, DCHS1, DKFZP586I1420, LOC100289361, H1-10, GJD4, POPDC1, GJB3, NME4, GARIN5A, DDAH1, PDGFD, SH3RF1, GAP43, NFXL1, ARHGEF26,
NIPSNAP3B, BOD1, CYP2R1, SLC2A12, ZNF10, SLC39A4, CHRND, ZNF365, LY96, ZNF581, CENATAC, CITED2, OLIG1, IRAK4, CDC6, SPP1, ZNF326, PPFIBP1, AHNAK2, PIK3C2B, STRN4, POP1, TPST2, SPRY4, ZFYVE26,
IRF2BP2, VCAN, AMD1, SOCS2, AKAP8, SYTL1, CMPK2, GJA5, AP2A1, CNOT12, SRSF5, TRIM56, DDR2, ZNF549, PHLDA1, VAMP4, SLC27A1, COL15A1, ROPN1B, H2BC5, ERRFI1, ASRGL1, MINDY2, CARS1, OR6W1P,
CHST6, MICAL2, CLN5, SEL1L3, ZNF431, TES, SLC35E3, LMAN2L, LBX1, SERPINF1, TMEM59L, RAVER1, GPCPD1, TSPAN12, OSR2, CIRSR, LOC374443, PIERCE1, ZNF43, IGFBP3, GNL3L, RCN1, COL27A1, TPM4, BBLN
